Organism: Homo sapiens
Source: Enrichr library LINCS L1000 Chem Pert
Set type: genes differentially expressed after treatment with a drug or compound
Resource: https://clue.io/

Up-regulated or higher (100):
- AASS (aminoadipate-semialdehyde synthase)
- ABI2 (abl interactor 2)
- ADRA1A (adrenoceptor alpha 1A)
- AKAP13 (A-kinase anchoring protein 13)
- ALDH9A1 (aldehyde dehydrogenase 9 family member A1)
- ALDOA (aldolase, fructose-bisphosphate A)
- ARHGAP28 (Rho GTPase activating protein 28)
- ATP2B1 (ATPase plasma membrane Ca2+ transporting 1)
- B9D2 (B9 domain containing 2)
- BLTP1 (bridge-like lipid transfer protein family member 1)
- BRD3OS (BRD3 opposite strand)
- CALU (calumenin)
- CCDC86 (coiled-coil domain containing 86)
- CDC14A (cell division cycle 14A)
- CDC14B (cell division cycle 14B)
- CDC20 (cell division cycle 20)
- CDH3 (cadherin 3)
- CEBPZ (CCAAT enhancer binding protein zeta)
- CLEC1B (C-type lectin domain family 1 member B)
- COPS7B (COP9 signalosome subunit 7B)
- CPD (carboxypeptidase D)
- CTSZ (cathepsin Z)
- CXCR4 (C-X-C motif chemokine receptor 4)
- CYP3A43 (cytochrome P450 family 3 subfamily A member 43)
- DDX31 (DEAD-box helicase 31)
- DLD (dihydrolipoamide dehydrogenase)
- DNAJC6 (DnaJ heat shock protein family (Hsp40) member C6)
- DTNA (dystrobrevin alpha)
- DTX2 (deltex E3 ubiquitin ligase 2)
- DUSP6 (dual specificity phosphatase 6)
- ENDOU (endonuclease, poly(U) specific)
- ENOPH1 (enolase-phosphatase 1)
- ENPP1 (ectonucleotide pyrophosphatase/phosphodiesterase 1)
- EPS15 (epidermal growth factor receptor pathway substrate 15)
- ETS1 (ETS proto-oncogene 1, transcription factor)
- EYA2 (EYA transcriptional coactivator and phosphatase 2)
- FASTKD5 (FASTK mitochondrial RNA regulator 5)
- FOXC2 (forkhead box C2)
- GABPB1 (GA binding protein transcription factor subunit beta 1)
- GALR2 (galanin receptor 2)
- HAVCR1 (hepatitis A virus cellular receptor 1)
- HLA-DRA (major histocompatibility complex, class II, DR alpha)
- HNRNPH3 (heterogeneous nuclear ribonucleoprotein H3)
- HSPG2 (heparan sulfate proteoglycan 2)
- HTR5A (5-hydroxytryptamine receptor 5A)
- HUNK (hormonally up-regulated Neu-associated kinase)
- IGHM (immunoglobulin heavy constant mu)
- IGHMBP2 (immunoglobulin mu DNA binding protein 2)
- IGKC (immunoglobulin kappa constant)
- IL12A (interleukin 12A)
- IL13RA1 (interleukin 13 receptor subunit alpha 1)
- IL16 (interleukin 16)
- INHBE (inhibin subunit beta E)
- INTS9 (integrator complex subunit 9)
- IQSEC3 (IQ motif and Sec7 domain ArfGEF 3)
- ITGB5 (integrin subunit beta 5)
- JUN (Jun proto-oncogene, AP-1 transcription factor subunit)
- KAT8 (lysine acetyltransferase 8)
- KAZN (kazrin, periplakin interacting protein)
- KCNK5 (potassium two pore domain channel subfamily K member 5)
- KDM5B (lysine demethylase 5B)
- KRT4 (keratin 4)
- L1CAM (L1 cell adhesion molecule)
- MARS1 (methionyl-tRNA synthetase 1)
- MPZL1 (myelin protein zero like 1)
- NCR1 (natural cytotoxicity triggering receptor 1)
- NOX4 (NADPH oxidase 4)
- NPHS1 (NPHS1 adhesion molecule, nephrin)
- NPRL3 (NPR3 like, GATOR1 complex subunit)
- NRP1 (neuropilin 1)
- NRTN (neurturin)
- NRXN2 (neurexin 2)
- OGFRL1 (opioid growth factor receptor like 1)
- PATJ (PATJ crumbs cell polarity complex component)
- PCNA (proliferating cell nuclear antigen)
- PEBP1 (phosphatidylethanolamine binding protein 1)
- PLCE1 (phospholipase C epsilon 1)
- PLEKHA6 (pleckstrin homology domain containing A6)
- PLEKHH3 (pleckstrin homology, MyTH4 and FERM domain containing H3)
- PLPBP (pyridoxal phosphate binding protein)
- POLR2I (RNA polymerase II subunit I)
- POU4F2 (POU class 4 homeobox 2)
- PPFIBP2 (PPFIB scaffold protein 2)
- PPIA (peptidylprolyl isomerase A)
- PPP1CA (protein phosphatase 1 catalytic subunit alpha)
- PPP2R5B (protein phosphatase 2 regulatory subunit B'beta)
- PRKCI (protein kinase C iota)
- PTGDR (prostaglandin D2 receptor)
- PTMA (prothymosin alpha)
- PUF60 (poly(U) binding splicing factor 60)
- SYNRG (synergin gamma)
- TBC1D1 (TBC1 domain family member 1)
- WSB1 (WD repeat and SOCS box containing 1)
- ZNF783 (zinc finger protein 783)
- ZNF79 (zinc finger protein 79)
- ZNHIT2 (zinc finger HIT-type containing 2)
- ZNHIT6 (zinc finger HIT-type containing 6)
- ZWILCH (zwilch kinetochore protein)
- ZWINT (ZW10 interacting kinetochore protein)
- ZXDB (zinc finger X-linked duplicated B)

Down-regulated or lower (57):
DKC1, CPLANE1, ANXA5, PCM1, CYP1A1, ARPP19, ARF5, FGFR2, DLG3, CUL4A, AGA, CHD7, ARRB2, FH, CAB39, PLEKHM1, CDC14B, CHI3L1, NOP14-AS1, TRIB3, GNPDA1, ASXL1, MLLT11, CAPRIN2, NUS1P3,
FAXDC2, DENR, AP3S2, C6orf62, ARF1, DHRS12, HADHB, PLS1, CDK10, CEP83, FAM13A, DNAJC9, CLEC4M, ATP9A, FAM120A, HEMK1, TNFRSF4, DEPDC5, BCAT1, BABAM2, XPO7, ASGR2, ECEL1, BHLHE40, DIAPH1,
GATA3, RECK, HMBS, EFNA4, APOC4, GPATCH8, MELK

Gene set: CPC006 H1299 6H-cjd-pla-20-1-40.0
